# 24hr furosemide

Organism: Rattus norvegicus
Source: Enrichr library TG GATES 2020
Set type: genes differentially expressed in rat or human cells and tissues after a compound
Resource: https://toxico.nibiohn.go.jp/english/

Genes (347):
Aldh18a1, Tpm2, Steap3, Rps6ka5, Hsd11b2, Slc7a5, Haus7, E2f1, Psip1, Spon2, Ncaph, Pbk, Dctpp1, Gins1, Ndc1, Birc5, E2f2, Cdkn2c, Nsd3, Cenpi, Dsn1, Lbp, Myh10, Ttk, Col5a1,
Ift80, Igfals, Tcf19, Kdelr3, Rbl1, Dimt1, Smc4, Acot3, GM4961, Tceal1, Fam72a, Fabp4, Esco2, Tkt, Slc39a10, Gtse1, Ccna2, Plk4, Kif20a, Rgs16, Gnai3, Tmem252, Ncapd2, Cenpl, Blm,
LOC100912449, Shisa3, Otub2, Atg10, Bex3, Pabpn1, LOC102554796, Bcam, Prnp, Csrp2, Ca14, Psmb9, Acot4, Rab30, Krt4, Itgb3bp, Atp2b2, Lamc2, Upb1, Thrsp, Mboat1, Col6a3, Mcm7, Col4a5, Angptl4,
Rbms3, NAIP3, Jam2, Smc2, Ube2c, Irs2, Tpst1, Me1, Wnt4, S100a6, Kif11, Dnajb6, Mex3b, Cdkn2d, Prkag2, Synpo, Nt5dc2, Pttg1, Tkfc, Tiparp, Cpsf6, Ccr1, Pole, Plin3, Dut,
Slc16a10, C1qtnf5, H2ax, Mgme1, Mid1ip1, E2f5, Kifc1, Haus6, H2az1, Nap1l3, Cenpw, Wee1, Pnpla3, F2r, Csad, Fen1, Ccne2, Mcm4, Btg2, Hacd2, Prc1, G6pc2, Pxdn, Rbm39, Bub1,
MCHM2, Dtymk, Shcbp1, Sds, Arhgap11a, Ociad2, Sass6, Chaf1a, Fbxo5, Aurkb, Tbc1d31, Asns, Kntc1, Cyp17a1, Nup205, Myadm, Cryl1, Vrk1, Aqp7, Lmnb1, Nusap1, Plk1, Mpzl2, Cpa3, Tnfsf13,
Csgalnact2, Haus4, Cenpn, Neto2, Tubb5, LOC102546992, Dlgap5, Ccl21, Fbn1, Lgals2, Hltf, Top2a, Tagln, H6pd, Parpbp, Anxa2, Xrcc2, Pex11a, Spc25, Rad51b, Mis18a, Tnxb, Harbi1, Cdca2, Diaph3,
Ube2t, H1f10, Tnfrsf9, Hsdl2, Pola1, Col8a1, Mms22l, Lmnb2, Slc16a6, Hmgn3, Fbln5, Ddc, Uhrf1, Sv2b, Kif23, Igfbp3, Fabp5, Atad2, Ube2e1, Aspm, Foxm1, Cenpk, Mybl1, Dscc1, Spata24,
Cenpf, Spc24, Arf2, Acaca, Slc66a3, Melk, Ska3, Col1a2, Kif22, Cpt1a, Lrp2, Knstrn, Gpr37, Cdk14, Acsl5, Hmmr, Dipk2a, Saxo6, Vstm4, Iqgap3, Abcc8, Fancb, Espl1, Glod5, Ppp1r14a,
Cdc20, Ccnf, Cdt1, Nr0b2, Nuf2, Bag2, Rfx5, Cdkn3, Ect2, Cdca5l1, Slc2a5, Col12a1, Tubb6, Hspa4l, Rfc4, Acot9, Tk1, Mcm6, Ppih, Akr1d1, Gpt, Lgals1, Acer3, Hyls1, Mad2l1,
Aurka, Lum, Tmem263, Mnd1, Cdc25b, Zwilch, Rrm1, Slc22a5, Col1a1, Depdc1, Spdl1, Cmss1, Fads2, Ccnb2, Cdca8, Ska1, Gca, Ikbip, Stil, Ezh2, Zfp704, Kif18b, Pklr, Mcm5, Igsf10,
Kif20b, Tceal9, Nde1, Zbed3, Timeless, Tubb4b, Pcdh18, Mki67, Plekhb1, Ccnb1, Kif18a, Trim59, Gmnn, Bub1b, Cenpq, Pgp, Enpp5, Cxcl13, Rpa2, Stk17b, Anxa1, Ggt5, Gins4, Ppox, METTL7A1,
Rerg, Plk2, Zfp367, G2e3, Slfn3, Topbp1, Anapc2, Map4k4, Cenpm, Lcmt1, Smyd2, Bhlhe40, Prim1, Cdca3, Tacc3, Fasn, Prss36, Pclaf, Sgo1, Myl9, Tyms, Pold1, Eci1, Sapcd2, Asf1b,
Sack1d, Gde1, Racgap1, Pola2, Ier3, Acly, Efcab7, Ttc8, Cks2, Osgep, Klrg1, Spink1, Psat1, Spag5, Cdk1, Mest, Fsd1l, Nedd9, Tnfrsf11b, Cacna1f, Adamts9, Ech1
